# CRCGN014_HEPG2_3H:B19

Organism: Homo sapiens
Source: Harmonizome dataset Carcinogenome Chemical Perturbation Carcinogenicity Signatures
Set type: small molecule perturbation
Association: gene-small molecule perturbation associations by differential expression of gene following small molecule perturbation
Measurement: gene expression by L1000 assay

choline chloride 40.2 um perturbation at 3 h in HEPG2 (Carcinogenome)

Increased expression (16):
- PPARG (peroxisome proliferator activated receptor gamma)
- CYCS (cytochrome c, somatic)
- MNAT1 (MNAT1 component of CDK activating kinase)
- UBQLN2 (ubiquilin 2)
- ABCC5 (ATP binding cassette subfamily C member 5)
- P4HTM (prolyl 4-hydroxylase, transmembrane)
- CXCL2 (C-X-C motif chemokine ligand 2)
- KCNK1 (potassium two pore domain channel subfamily K member 1)
- AGL (amylo-alpha-1,6-glucosidase and 4-alpha-glucanotransferase)
- HYOU1 (hypoxia up-regulated 1)
- MAP7 (microtubule associated protein 7)
- CSK (C-terminal Src kinase)
- SYNGAP1 (synaptic Ras GTPase activating protein 1)
- ABHD6 (abhydrolase domain containing 6, acylglycerol lipase)
- CEBPZ (CCAAT enhancer binding protein zeta)
- MMP2 (matrix metallopeptidase 2)

Decreased expression (14):
CASP7 ZNF586 PRPF4 CD320 CCDC86 MRPS2 YTHDF1 VAT1 MTA1 ERC2 BPHL ST6GALNAC2 PCNA OXA1L
